Organism: Homo sapiens
Source: Enrichr library RNAseq Automatic GEO Signatures Human
Set type: genes differentially expressed between conditions of a GEO RNA-seq study

Up-regulated or higher (250):
AFF4, AGO2, ANKRD17, ANKRD33B, APC, APPBP2, ARFGEF2, ARHGAP26, ARID1B, ARID4A, ASB7, ASXL3, ATOSA, ATP8B2, ATXN2, ATXN7L2, BACH2, BCL3, BHLHE40, BHLHE41, BICD1, CASS4, CBLB, CD101, CDC14A,
CEP350, CFAP144P1, CHAC1, CHD2, CHD6, CHD7, CHD8, CHD9, CHST3, CHUK, CLCN6, CLK1, CPEB4, CRAMP1, CSF1, DACT1, DCAF5, DCP1B, DDIT3, DDIT4, DDX31, DENND4C, DHRS2, DIDO1, DIP2C,
DSE, DUSP10, DUSP8, DYRK1A, EEA1, EGR1, EIF2AK3, ELFN1, ERC1, EXT1, FAF2, FBXO28, FBXW7, FERMT3, FGD4, FLCN, FLRT3, FNDC3B, FNIP2, FOS, FOXJ3, FOXK2, FOXN2, FOXO3, FOXP1,
FRS2, GATAD2B, GHR, GIGYF2, GON4L, GOSR1, GPAT3, GPATCH8, GRB7, GTF2IRD1, GZF1, H2BC8, HERPUD1, HES1, HIVEP2, HLF, HS3ST5, HYCC2, IER2, IFITM10, IKZF5, INO80D, INSIG1, IP6K3, IRAK2,
JARID2, KAZN, KDM7A, KIF2A, KLF10, KLF6, KMT2A, KMT2C, LCOR, LDLR, LIN28B, LIPG, LRIG3, MAST4, MEF2D, MGA, MIDEAS, MIER1, MIER3, MTMR3, MXD1, MYCBP2, NAA16, NBPF26, NCOA6,
NECAP2, NEDD9, NFATC2, NFKBIE, NFKBIZ, NIPBL, NOL4L, NR1D2, NR3C1, NR4A1, NR4A3, NUAK2, PCF11, PDE10A, PDE7A, PDPK1, PER1, PHACTR4, PHC3, PHF12, PHLPP2, PIK3CA, PIK3R1, PLEKHA5, PLEKHM2,
PLK3, PPP3CC, PPP4R3A, PREX1, PRICKLE1, PRKXP1, PTCH1, PTP4A1, PTPN21, RAB30, RAI1, RAPGEF2, RARA, RASGEF1B, RBM33, RC3H1, RELB, REV3L, RFX3, RFX7, RGPD1, RICTOR, RIMKLB, RLIM, RNF111,
RNF41, RP1-34B20.21, RP11-295K3.1, RPL23AP15, RREB1, RSBN1, SACK1B, SAP130, SASH1, SCAF4, SETD1B, SETD2, SFSWAP, SH2B3, SHROOM2, SHROOM3, SIDT2, SIK2, SIK3, SLC19A2, SLC3A2, SMG1P5, SNX30, SOX6, SPEN,
SPRED1, SPRED2, SQSTM1, SYNDIG1L, SYNJ1, TAF3, TAF8, TBC1D15, TBC1D22B, TBC1D9, TENM3, TET2, TEX10, TIPARP, TLE3, TMEM131, TOGARAM1, TRIO, TRIP11, TRPS1, UAP1L1, UBA2, UBR4, UBR5, USP15,
USP24, USP42, USP9X, USPL1, UVRAG, VEZF1, VIRMA, WDFY3, XPO6, XRN1, ZBTB20, ZFHX3, ZFPM2, ZFX, ZFYVE1, ZMIZ1, ZNF217, ZNF264, ZNF274, ZNF317, ZNF507, ZNF532, ZNF827, ZNF844, ZNRF3

Down-regulated or lower (250):
HNRNPA1, RPL41, AAMP, DDB1, AC013461.1, MTFR1L, OLFML3, ACAT1, ECH1, POPDC2, MRPS28, EIF4E2, DCAF6, NBDY, TAF11, ATP5F1B, HRC, QPRT, MLEC, SPCS2, HNRNPH2, IDH3G, MSRB3, BEX3, H3P6,
MATN2, AKR1B1, CMAS, POLR2E, WBP1, TECR, EIF3C, UQCRB, POLR2F, GALM, PARP1, H3-3A, PHPT1, SLC8A1, NARF, TPM1, KCTD12, HSPD1, AP2M1, SMS, NDUFAB1, UQCRH, GFM2, COA3, ATP5MF,
PHB1, EEF1A1P6, TRAPPC1, EID1, RPL34, ATP5ME, ACO2, BABAM1, ZFAND6, TMEM230, EIF3I, COX14, GPI, HIKESHI, POLD2, IMMT, AK2, MGST3, CALM3, PRDX3, LARP7, TSPAN9, RTL8C, FKBP1A, ETFA,
COX7B, NDUFB8, SEPTIN2, COG4, SLIRP, LANCL1, COPS8, MYL7, IL11RA, AGPAT1, PCBP2, PEX19, NEDD8, NCAM1, AHSA1, ANAPC16, DCAF11, VPS41, TSTD1, HSBP1, FH, RBBP7, PSME2, TOMM7, LAPTM4B,
PAM, SNRPD2, UQCC1, TNNI1, SH3BGR, PRKDC, CPE, COL2A1, MDH1, NDUFA1, JPT2, PRDX2, SCP2, ETFDH, PRKACA, CSDE1, HTATSF1, EIF2S3, PPIC, PEBP1, NDUFA13, NDUFA2, PSMA2, IDH3B, HNRNPR,
RAB5B, UBL5, PFKP, DKK3, RBL2, NDN, RPL35A, RPS4X, TIMMDC1, TSPAN3, ACAA2, NOP10, ADH5, ATP2B4, NDUFB3, DAZAP2, RPS9, NDUFS6, VDAC3, MICOS10, CACYBP, NUDT5, DDOST, ACOT2, TMEM69,
OST4, PKM, PSMB6, COX7C, PRMT2, HAGH, LEPROT, ECHS1, SKP1, PSMB7, NPNT, PSMB5, NDUFA10, SDHA, PDHB, ATP5MJ, DYNC1I2, PNKD, UQCRC1, IGFBP5, VPS45, HADHB, HS6ST2, CYCS, SUB1,
FKBP3, ANP32A, TNNT2, PSMD4, SLC25A11, LDHB, EEF1A1, NUTF2, CCDC34, ATP5PO, DCAKD, TAF15, STAG3L4, NDUFB5, CEP63, HEPH, CSRP2, RPL3, TRIOBP, RPS25, NPTN, ATP5MC3, OXA1L, SRP14, SCCPDH,
ALDH7A1, TRAPPC6A, SRP9, SDHD, ETFB, TPD52L2, COPS6, NDUFV1, MYL9, CLYBL, UQCR10, ECI2, CEP70, MAGED2, MDK, NID2, PMPCA, PARK7, MYL4, PPP2R1A, NDUFA6, CTSV, ALDH4A1, STX8, MDH2,
IFTAP, AIFM1, PARP4, NPC2, MLLT11, ALG13, SRI, AHCY, HSDL2, ACADM, TCEAL4, PSMA5, AKT1, SF3B5, ATP5PF, HLTF, COXFA4, UFC1, HMGN3, VPS29, ARHGAP1, COPG2, HK1, ZCCHC17, PCYOX1

Gene list: Vital Organs Sars-Cov-2 Toxicity GSE162113 1
Study: GSE162113
